Silenced gene: NDST2
Species: Homo sapiens
Database: CM4AI KOLF21J CRISPRi Gene Perturbation Atlas, Harmonizome

Up-regulated genes (184):
ABCA9, ADAM12, ADAMTSL3, ADH1B, AKR1C2, AMPD1, ANAPC10, ANAPC15, APOL3, ASB12, ASMT, ATG2A, BAIAP2L1, BDH2, BFSP2, BHLHE40, BIVM, BTNL3, C17orf114, C1orf141, C2CD4B, C2orf76, C8orf74, CAAP1, CALCA,
CBLN2, CCDC15, CCDC177, CCDC9B, CCL27, CDK5R1, CEACAM1, CELA2A, CEND1, CFHR3, CHST4, CISH, COL19A1, CSNK2A3, CSTA, CXCL16, CYP1A1, CYTH4, DDX53, DMRTB1, DMRTC2, DNAAF6, DNAI7, E2F1, EDN1,
EDN2, EFCAB3, ENPP7, ERVV-2, EVI2A, EXOC8, FAM9B, FBXO39, FCAR, FCGBP, FSTL4, GJA3, GJB4, GLCE, GLRA3, GPR33, GPR55, GRK1, GSTT2, GZMM, HAS1, HLA-DOB, HSD17B2, HSF4, HSPA1L,
IL36R, IL6, IMPG1, INPP5B, IPO7, IRF4, IRX3, ITGAL, ITGB7, ITIH4, KCNA2, KCNN4, KCNS2, KMT5B, LPGAT1, MOBP, MORC2, MROH2B, MRPS35, MS4A14, MUC13, MUC6, MYH1, MYH13, MYH7B,
MYL10, MYO18A, NCKAP1L, NIM1K, NLRP14, NOX1, NR2C1, OBSL1, ODAPH, OR51I2, OXCT2, P2RX1, P2RX6, PARP10, PCDHGA1, PEAK3, PENK, PERP, PGM5, PGR, PLBD2, PNMA6F, PNN, POTEJ, POU4F1,
PRKG1, PRM1, PROC, PRSS57, PSCA, PSMD14, PTGS2, PTH1R, PTP4A1, RAB44, RAET1E, RGS21, RHOXF2B, RIMBP2, RIOX1, ROM1, RSPH4A, RYR2, SAA4, SERPINB11, SERPIND1, SERTM2, SHOX2, SLC17A8, SLC1A7,
SLC22A16, SLC36A2, SLC4A2, SMIM17, SMIM31, SORCS1, SPACA7, STIM2, TAAR1, TACSTD2, TAOK3, TBC1D28, TBX1, TDRD7, TEX12, TF, TFAP2B, TG, TGM1, TMEM176A, TMOD1, TPCN1, TPH1, TRIM55, TRPV6,
TSNAX, UBE2U, UTS2, UTS2R, XRRA1, ZAN, ZBTB8A, ZIC4, ZNF560
